Organism: Homo sapiens
Source: Harmonizome dataset Tahoe Therapeutics Tahoe 100M Perturbation Atlas
Set type: drug perturbation
Association: gene-drug perturbation associations by differential expression of gene following drug perturbation
Measurement: gene expression by RNA-seq

Increased expression (100):
NDRG1, GAPDH, CLU, FLNB, TRIO, ENO1, TIMP3, B2M, PODXL, ANXA1, HSP90B1, TMSB4X, FTH1, PTMA, GOLGA4, NAMPT, IGF2, AHNAK, SLC2A1, GPRC5A, PGK1, RPS8, KRT17, ARRDC3, ITCH,
MEF2A, CANX, HLA-A, MT2A, ANXA2, H1-0, EMP1, BHLHE40, MYH9, SQSTM1, STC1, SPAG9, ANLN, RPS6, CALR, EIF4G2, MBNL2, MTSS1, P4HA1, ERO1A, TGM2, SQLE, APLP2, CUL4B, ESYT2,
HLA-E, FLNA, LOC112694756, RPS3, CALU, EZR, OGA, NFATC2, EEF2, DSTN, PPDPF, TPM3, HLA-B, MYOF, P4HB, POLR2A, TTC3, MARCKS, CD99, SERPINE1, RPL11, BNIP3L, CD44, ARL6IP1, KMT2E,
YBX1, MINDY2, EPHA2, KDM3A, ARID4B, RPS21, SLC6A6, KDM2A, UBC, KRT6A, WASF2, SEC31A, S100A10, RPS13, ATP2B4, RAI14, RPL8, VEGFA, LMNA, MT1X, HSPG2, SRRM2, PDK3, IFITM3, ZNF292

Decreased expression (100):
- CD55 (CD55 molecule (Cromer blood group))
- IL1RAPL1 (interleukin 1 receptor accessory protein like 1)
- OSMR (oncostatin M receptor)
- PDE4D (phosphodiesterase 4D)
- HSD17B2 (hydroxysteroid 17-beta dehydrogenase 2)
- ST3GAL6 (ST3 beta-galactoside alpha-2,3-sialyltransferase 6)
- PALM2AKAP2 (PALM2 and AKAP2 fusion)
- FOXO1 (forkhead box O1)
- RIGI (RNA sensor RIG-I)
- BMAL2 (basic helix-loop-helix ARNT like 2)
- PRELID2 (PRELI domain containing 2)
- FOXP1 (forkhead box P1)
- PDLIM5 (PDZ and LIM domain 5)
- CNTNAP3 (contactin associated protein family member 3)
- EFNA5 (ephrin A5)
- PALLD (palladin, cytoskeletal associated protein)
- RIN2 (Ras and Rab interactor 2)
- PTPN13 (protein tyrosine phosphatase non-receptor type 13)
- CTNND1 (catenin delta 1)
- C4BPB (complement component 4 binding protein beta)
- SOX13 (SRY-box transcription factor 13)
- VCL (vinculin)
- NEK7 (NIMA related kinase 7)
- DOCK9 (dedicator of cytokinesis 9)
- SMYD3 (SET and MYND domain containing 3)
- BRIP1 (BRCA1 interacting DNA helicase 1)
- NRG1 (neuregulin 1)
- KIAA0040 (KIAA0040)
- DOK5 (docking protein 5)
- DPYD (dihydropyrimidine dehydrogenase)
- DDX17 (DEAD-box helicase 17)
- CEMIP (cell migration inducing hyaluronidase 1)
- NRCAM (neuronal cell adhesion molecule)
- SLC35F3 (solute carrier family 35 member F3)
- EFCAB13 (EF-hand calcium binding domain 13)
- IQCJ-SCHIP1 (IQCJ-SCHIP1 readthrough)
- RPS24 (ribosomal protein S24)
- RAD51B (RAD51 paralog B)
- ZC3H12C (zinc finger CCCH-type containing 12C)
- FRMD4A (FERM domain containing 4A)
- AOPEP (aminopeptidase O (putative))
- HMGA2 (high mobility group AT-hook 2)
- RASAL2 (RAS protein activator like 2)
- MECOM (MDS1 and EVI1 complex locus)
- IFI44 (interferon induced protein 44)
- MBD5 (methyl-CpG binding domain protein 5)
- GM2A (ganglioside GM2 activator)
- LUZP1 (leucine zipper protein 1)
- MAML2 (mastermind like transcriptional coactivator 2)
- RRBP1 (ribosome binding protein 1)
- PLXNA2 (plexin A2)
- DNAJC18 (DnaJ heat shock protein family (Hsp40) member C18)
- PLSCR1 (phospholipid scramblase 1)
- PARK7 (Parkinsonism associated deglycase)
- CFLAR (CASP8 and FADD like apoptosis regulator)
- FRMD4B (FERM domain containing 4B)
- NTSR1 (neurotensin receptor 1)
- SAMD9 (sterile alpha motif domain containing 9)
- SLC35H1 (solute carrier family 35 member H1)
- ATM (ATM serine/threonine kinase)
- NRIP1 (nuclear receptor interacting protein 1)
- RHOJ (ras homolog family member J)
- MAPK10 (mitogen-activated protein kinase 10)
- DCBLD2 (discoidin, CUB and LCCL domain containing 2)
- TTC28 (tetratricopeptide repeat domain 28)
- ABCA1 (ATP binding cassette subfamily A member 1)
- PPIP5K2 (diphosphoinositol pentakisphosphate kinase 2)
- GOLGA3 (golgin A3)
- NPC1 (NPC intracellular cholesterol transporter 1)
- PRKCH (protein kinase C eta)
- NCKAP5 (NCK associated protein 5)
- SLC20A1 (solute carrier family 20 member 1)
- IFI16 (interferon gamma inducible protein 16)
- STK10 (serine/threonine kinase 10)
- MTAP (methylthioadenosine phosphorylase)
- SLCO1B3-SLCO1B7 (SLCO1B3-SLCO1B7 readthrough)
- CORO2A (coronin 2A)
- WNT2B (Wnt family member 2B)
- UBE2D2 (ubiquitin conjugating enzyme E2 D2)
- BLCAP (BLCAP apoptosis inducing factor)
- IVNS1ABP (influenza virus NS1A binding protein)
- MAML3 (mastermind like transcriptional coactivator 3)
- CDH11 (cadherin 11)
- THSD4 (thrombospondin type 1 domain containing 4)
- IMMP2L (inner mitochondrial membrane peptidase subunit 2)
- SLC38A6 (solute carrier family 38 member 6)
- SETX (senataxin)
- TGFBR2 (transforming growth factor beta receptor 2)
- EGFR (epidermal growth factor receptor)
- EXOC4 (exocyst complex component 4)
- TEK (TEK receptor tyrosine kinase)
- ITGB8 (integrin subunit beta 8)
- WDR1 (WD repeat domain 1)
- CDK6 (cyclin dependent kinase 6)
- ADAMTS6 (ADAM metallopeptidase with thrombospondin type 1 motif 6)
- ANKRD12 (ankyrin repeat domain 12)
- MX2 (MX dynamin like GTPase 2)
- PMP22 (peripheral myelin protein 22)
- PPP1R10 (protein phosphatase 1 regulatory subunit 10)
- PROCR (protein C receptor)

Gene list: Benztropine (mesylate)_Hs 766T
Benztropine (mesylate) perturbation in Hs 766T cell line (Tahoe Therapeutics)
